Gene list: PIK3CA_activemutant_56_GSE17785
Species: Homo sapiens
Database: Enrichr library Kinase Perturbations from GEO
Study: GSE17785
Set type: genes differentially expressed after knockdown, knockout, mutation or overexpression of the named gene
Resource: http://www.ncbi.nlm.nih.gov/geo/

Up-regulated or higher (300):
AAR2 ABCF1 ACBD5 ACSL1 ACTR10 ACTR1B ACTR3 ADAM19 ADAMTS2 ADM ADO ADPRS AGPAT5 AKTIP ALDH18A1 ALKBH2 AOX1 AP2M1 ARLN ARPC2 ARPC5L ARSJ ASXL1 ATP1B1 ATP5F1E
B4GALT7 BABAM2 BNIP3 BNIP3L BOLA3 BTBD3 C2orf69 CADPS2 CALHM2 CAP1 CAV1 CCDC107 CCDC50 CD320 CD59 CDIPT CFL2 CHSY1 CLCC1 CLIC1 CNN3 COPS8 CRISPLD2 CSRP1 CSRP2
CTPS1 CTSA DAZAP1 DDHD2 DEGS1 DESI1 DET1 DLEU1 DNAJB4 DNAJC1 DNER DPH3 DSTN EFHD2 EIF3J EIF4E2 ELAVL3 ENAH ENDOD1 EOLA2 ERGIC2 ERLIN1 EVA1A FADS3 FAM107B
FAM114A2 FAM162A FAM168A FAM177A1 FAM234A FAS FBN1 FBXO6 FERMT2 FHL1 FJX1 FOXC1 FOXD1 FXYD6 FZD7 GALNT10 GALNT11 GBE1 GCNT1 GFUS GJB2 GLIS2 GNG12 GOLGA3 GPC6
GPI GREM2 GSPT1 GYS1 HACD2 HCFC2 HECTD4 HIF1A HK1 HMCES HMGCS1 HTRA2 IDH2 IKBIP ILK INSIG1 INTS13 IPO5 ITGA5 JADE1 KATNAL1 KCTD10 KCTD9 KHDRBS3 KIF5B
KLF10 KLF6 L3MBTL2 LACTB LAMC1 LDOC1 LIMA1 LNPK LOC100507507 LOX LSM11 LTBP1 LTF MAFB MAGED2 MAN1B1 MANBAL MAP1B MAPK1 MATN2 MBOAT2 MCRIP2 MGAT2 MIMS1 MLLT11
MMP24OS MRI1 MSANTD3 MSRB1 MSRB3 MT1E MT1HL1 MTMR2 MYL9 MYO1E MYORG NEK7 NELFCD NEXN NFIL3 NIP7 NOAZFP NTN4 NUFIP2 OPTN OXSR1 P3H1 PACS2 PAM PCOLCE2
PDIA5 PEDS1 PFN2 PGK1 PGM2 PGRMC1 PHAX PLA2G15 PLCB4 PLOD1 PLOD2 PLOD3 PLPP1 POLE3 POMGNT2 PPIC PPP3CA PRNP PRPS1 PRR5L PSMA7 PSRC1 PTGER4 PTGFRN PTPMT1
PTS PVR PWP1 PXDN RAB22A RAB27A RAB5IF RABGGTB RAN RAP2A RIOK1 RNF114 RPF2 RPL23AP7 RPL31 RPS21 RPS6KA4 RRN3 RWDD4 S100A3 SCFD2 SDC2 SEC23A SEC23B SEC61A1
SEH1L SELENOW SEPTIN11 SERF2 SGCB SGPP1 SH2B3 SH3GL1 SH3GLB1 SHISA2 SHISAL1 SHOX2 SLAIN2 SLC1A1 SLC2A6 SLC30A3 SLC39A10 SNAI2 SNAPC3 SNRNP27 SOCS5 SPARC SPOCK1 SRA1 SRRD
STAU1 STK10 STK38L STMP1 STUB1 STX12 STXBP1 SUMO3 SUSD5 SYNCRIP TAF9 TENT4A TEX2 TMEM165 TMEM214 TMEM45A TMEM47 TPD52 TPD52L2 TPX2 TRIP10 TRMT6 TSPAN5 TTPAL TUBA4A
TUBB2A TUBB6 TXNDC15 UBA5 UBAC2 UBAP1 UBE2D2 UBE2J1 UBE2V2 USP14 VANGL1 VKORC1 VLDLR XPOT YEATS2 YIF1A YIPF5 ZBTB21 ZCCHC24 ZNF239 ZNF365 ZNF395 ZNF565 ZNF711 ZPR1

Down-regulated or lower (300):
HNRNPDL, SPINT2, H2BC12, SLCO3A1, MFAP1, RPSA, MIR205HG, VPS41, RPL35, EIF3E, PAK6, RPL24, TMEM267, BBOX1, H2AJ, RPS6KB1, LOC100132352, ZNF655, RBAK, RPS7, CCT6A, IDE, TFDP2, MTERF2, IFT88,
SDC1, LGALS3BP, IL20RB, TMEM94, DHDH, EIF3H, HSPA1A, SINHCAF, STARD3NL, HSPA4L, WIPI1, COX6A1, SNX13, TIMP2, CDK17, H2AZ2, RPL22, TIA1, SECTM1, GDE1, PEX19, RPL29, NUDT21, NRSN2, PRRG1,
TMEM9, MON1B, EPC2, RPL28, CPNE3, HDAC1, PSMG2, RBM23, PARP4, IQCE, RHOBTB3, IFI16, NIPBL, USP30, FAM50B, CLCN3, CFAP300, PIK3R1, UBE2D4, PRMT9, EBAG9, RNF139, JPT1, PIBF1, BEX3,
ZDHHC23, TANK, CCL28, DAPP1, MGST2, LSM5, PLPP6, NUP133, KLF3, CEP57, EMC2, CDK11A, FAM220A, CSNK2A2, IFITM3, CTSB, SULT1A1, LOC646762, LPCAT2, DDOST, LLGL2, IFRD1, PJVK, NUP85, PGAP3,
DPH5, CSNK1D, UBL3, PIGC, POLD2, BAG1, MED24, HOXA2, RGL2, TBK1, SET, STOML2, RMND1, P4HTM, WLS, ZNF185, ST13, ISCU, ZNF19, RPS3, POLR3E, OPN3, PIGB, RNF44, IVNS1ABP,
NDUFS2, TOR1AIP1, FAIM, SRPX, CPVL, RAB30, AP2B1, EIF2AK1, HAT1, ZNF766, PROS1, GOLPH3L, CHMP2A, RALA, S100A13, GNA13, SP1, RPL9, MRPS18B, TMEM125, JUP, ATOH8, RTN1, PRRG4, KRR1,
PSME3, RAB31, SLC25A5, HNRNPA1, AATF, ITGA6, VEZF1, RPS29, GMPR2, KCNJ2, AOPEP, OXA1L, ATG14, MCM7, TAX1BP1, IPO9, PRICKLE1, CLIP4, LDHB, HNRNPA2B1, PHACTR4, RHOV, PRSS21, ETFB, CORO2A,
GSR, RAB11FIP2, DHRS3, MRM3, EIF3D, CREBL2, CTSC, CYP1B1, TRIM33, RPS10, ELOVL6, MAL2, ADNP, HMGB1, ZBED3, ZNF260, C6orf136, GPM6B, UBA7, CYB561A3, MPZL2, MYD88, KBTBD2, CDCA7L, ORAI3,
CASP6, LRP11, HUS1, ZNF644, FTL, HADHB, H3-3B, PSPH, DHX40, APEX1, ALDH3B1, MFSD6, GRN, SYTL1, ITM2B, ALDH3A2, VWA5A, VAMP4, MIR21, CENATAC, SLC16A4, UBB, PRKAR1A, SSTR5-AS1, MISP,
CASP1, OSBPL7, RAPGEF2, NET1, MRPS7, FXYD3, C2orf68, RPL7A, ANXA4, SLC25A3, SLC31A2, OSBPL9, ERP29, KIAA0753, RPL4, CTTNBP2NL, IFT25, GPRASP2, OFD1, CHCHD2, IFIT3, ING4, BLVRB, GPX1, SMARCD2,
CNPY3, GSDME, MRFAP1L1, BACE2, NAA50, MIEN1, RAD21, HDGF, SNHG8, RAC1, NIPSNAP2, MRM2, POLR1D, WDR45, GGCT, GGPS1, EIF4B, SRP68, MRPS24, AMZ2, CDC42EP4, PUM1, TRMT1L, VAMP8, GON4L,
PLS1, PGAP4, VPS4B, NFE2L1, F11R, FOXJ3, HEBP1, ATG5, RPS25, RALGPS2, HSBP1L1, SUMO2, DDR1, TMEM43, PSMD4, NARF, PTBP2, TWIST1, TNFSF10, FNBP4, RAB4A, F2RL1, USP21, FAM110C, RPUSD3
